# BELINOSTAT

Organism: Homo sapiens
Source: PTMsigDB
Category: sites that change under a drug in P100 assays

Proteins with sites that go up (66):
- AKAP12 (A-kinase anchoring protein 12): S514 up
- ANP32A (acidic nuclear phosphoprotein 32 family member A): S17 up
- ATAD2 (ATPase family AAA domain containing 2): S41 up
- ATRX (ATRX chromatin remodeler): S1527 up
- BAG3 (BAG cochaperone 3): S264 up
- BCKDK (branched chain keto acid dehydrogenase kinase): S31 up
- BCLAF1 (BCL2 associated transcription factor 1): S268 up
- CACTIN (cactin, spliceosome C complex subunit): S73 up
- CAMSAP1 (calmodulin regulated spectrin associated protein 1): S872 up
- CARHSP1 (calcium regulated heat stable protein 1): S30 up
- CWC22 (CWC22 spliceosome associated protein): S829 up
- EIF4G3 (eukaryotic translation initiation factor 4 gamma 3): S1131 up
- EPB41L5 (erythrocyte membrane protein band 4.1 like 5): S348 up
- EPS8 (EGFR pathway substrate 8, signaling adaptor): S659 up
- FAM111A (FAM111 trypsin like peptidase A): S62 up
- FLNA (filamin A): S1084 up
- GAPVD1 (GTPase activating protein and VPS9 domains 1): S466 up
- H1-10 (H1.10 linker histone): S31 up
- HNRNPAB (heterogeneous nuclear ribonucleoprotein A/B): S255 up
- HSPB1 (heat shock protein family B (small) member 1): S199 up
- HUWE1 (HECT, UBA and WWE domain containing E3 ubiquitin protein ligase 1): S3373 up
- IRF2BP2 (interferon regulatory factor 2 binding protein 2): S240 up
- LDB1 (LIM domain binding 1): S302 up
- LMNB1 (lamin B1): S391 up; S393 up
- MCM2 (minichromosome maintenance complex component 2): S13 up
- MCM6 (minichromosome maintenance complex component 6): S13 up
- MICALL1 (MICAL like 1): S471 up
- MSANTD2 (Myb/SANT DNA binding domain containing 2): S13 up
- MTUS1 (microtubule associated scaffold protein 1): S1245 up
- NASP (nuclear autoantigenic sperm protein): S421 up
- NCOA5 (nuclear receptor coactivator 5): T274 up
- NOL7 (nucleolar protein 7): S133 up
- NOLC1 (nucleolar and coiled-body phosphoprotein 1): S538 up
- NPM1 (nucleophosmin 1): T199 up
- PARN (poly(A)-specific ribonuclease): S557 up
- PCM1 (pericentriolar material 1): S93 up
- PHF6 (PHD finger protein 6): S155 up
- PPP1R12A (protein phosphatase 1 regulatory subunit 12A): T696 up
- PPP1R13L (protein phosphatase 1 regulatory subunit 13 like): S158 up
- PTPRE (protein tyrosine phosphatase receptor type E): Y696 up
- PUM2 (pumilio RNA binding family member 2): S587 up
- RBM14 (RNA binding motif protein 14): S618 up
- REEP4 (receptor accessory protein 4): S152 up
- RELB (RELB proto-oncogene, NF-kB subunit): S37 up
- RPLP1 (ribosomal protein lateral stalk subunit P1): S104 up
- RPS6 (ribosomal protein S6): S240 up
- RSL1D1 (ribosomal L1 domain containing 1): S361 up
- SERBP1 (SERPINE1 mRNA binding protein 1): S330 up
- SHMT2 (serine hydroxymethyltransferase 2): S266 up
- SIPA1L3 (signal induced proliferation associated 1 like 3): S100 up
- SRRM1 (serine and arginine repetitive matrix 1): S874 up
- TERF2IP (TERF2 interacting protein): S203 up
- THRAP3 (thyroid hormone receptor associated protein 3): S575 up
- TK1 (thymidine kinase 1): S13 up
- TLE1 (TLE family member 1, transcriptional corepressor): S286 up
- TLE3 (TLE family member 3, transcriptional corepressor): S217 up
- TOM1L2 (target of myb1 like 2 membrane trafficking protein): S479 up
- TP53BP1 (tumor protein p53 binding protein 1): T1672 up
- UMPS (uridine monophosphate synthetase): S214 up
- VIM (vimentin): S412 up; S5 up
- ZC3H18 (zinc finger CCCH-type containing 18): S868 up
- ZCCHC24 (zinc finger CCHC-type containing 24): S65 up
- ZFP36 (ZFP36 zinc finger CCCH-type): S186 up
- ZMYM4 (zinc finger MYM-type containing 4): S122 up
- ZNF609 (zinc finger protein 609): S1313 up
- ZNF638 (zinc finger protein 638): S605 up

Proteins with sites that go down (41):
- ADAR (adenosine deaminase RNA specific): S825 down
- AKAP1 (A-kinase anchoring protein 1): S151 down
- ALS2 (alsin Rho guanine nucleotide exchange factor ALS2): S1335 down
- ARHGEF5 (Rho guanine nucleotide exchange factor 5): S11 down
- ASXL2 (ASXL transcriptional regulator 2): S395 down
- BCR (BCR activator of RhoGEF and GTPase): S215 down
- CCDC8 (coiled-coil domain containing 8 subunit of 3M complex): S142 down
- CDC25C (cell division cycle 25C): T48 down
- CDK12 (cyclin dependent kinase 12): S423 down
- CEP170 (centrosomal protein 170): S1198 down
- CNOT12 (CCR4-NOT transcription complex subunit 12): S672 down
- DBNL (drebrin like): T291 down
- DSN1 (DSN1 component of MIS12 kinetochore complex): S58 down
- HNRNPA2B1 (heterogeneous nuclear ribonucleoprotein A2/B1): S201 down
- IRF2BPL (interferon regulatory factor 2 binding protein like): S659 down
- ITSN1 (intersectin 1): S978 down
- KHSRP (KH-type splicing regulatory protein): S480 down
- LAD1 (ladinin 1): S272 down
- MAP4 (microtubule associated protein 4): S358 down
- MAP7 (microtubule associated protein 7): S209 down
- MBD3 (methyl-CpG binding domain protein 3): S85 down
- MIGA2 (mitoguardin 2): S276 down
- MLF2 (myeloid leukemia factor 2): S238 down
- MPRIP (myosin phosphatase Rho interacting protein): T542 down
- MYC (MYC proto-oncogene, bHLH transcription factor): T58 down
- PAK4 (p21 (RAC1) activated kinase 4): S181 down
- PAPOLG (poly(A) polymerase gamma): S648 down
- PCIF1 (phosphorylated CTD interacting factor 1): S116 down
- PJA1 (praja ring finger ubiquitin ligase 1): S265 down
- PLEC (plectin): S1732 down
- PLEKHG1 (pleckstrin homology and RhoGEF domain containing G1): S998 down
- PPP1R35 (protein phosphatase 1 regulatory subunit 35): S52 down
- PPP4R2 (protein phosphatase 4 regulatory subunit 2): T173 down
- PROX1 (prospero homeobox 1): S511 down
- RGPD3 (RANBP2 like and GRIP domain containing 3): S797 down
- SH3RF3 (SH3 domain containing ring finger 3): S381 down
- SPAG1 (sperm associated antigen 1): S423 down
- SRGAP3 (SLIT-ROBO Rho GTPase activating protein 3): S874 down
- SRSF11 (serine and arginine rich splicing factor 11): S483 down
- UHRF2 (ubiquitin like with PHD and ring finger domains 2): S667 down
- ZC3H11A (zinc finger CCCH-type containing 11A): T321 down

Proteins with sites that go both ways (1):
- SRRM2 (serine/arginine repetitive matrix 2): S2702 up; T983 down
